Set: citalopram-3820
Species: Homo sapiens
Database: Harmonizome dataset CMAP Signatures of Differentially Expressed Genes for Small Molecules
Set type: small molecule perturbation
Association: gene-small molecule associations by differential expression of gene following small molecule perturbation
Measurement: gene expression by microarray

Increased expression (99):
- A4GALT (alpha 1,4-galactosyltransferase (P1PK blood group))
- ABCG4 (ATP binding cassette subfamily G member 4)
- ABI2 (abl interactor 2)
- ACKR5 (atypical chemokine receptor 5)
- ACRV1 (acrosomal vesicle protein 1)
- ACSBG1 (acyl-CoA synthetase bubblegum family member 1)
- ADAM20 (ADAM metallopeptidase domain 20)
- ADAM5 (ADAM metallopeptidase domain 5 (pseudogene))
- AGAP2 (ArfGAP with GTPase domain, ankyrin repeat and PH domain 2)
- AGT (angiotensinogen)
- ALB (albumin)
- AMPH (amphiphysin)
- APOBEC3A (apolipoprotein B mRNA editing enzyme catalytic subunit 3A)
- ARHGAP28 (Rho GTPase activating protein 28)
- BORCS6 (BLOC-1 related complex subunit 6)
- BTN3A1 (butyrophilin subfamily 3 member A1)
- BTN3A2 (butyrophilin subfamily 3 member A2)
- C8orf44 (chromosome 8 putative open reading frame 44)
- CBLIF (cobalamin binding intrinsic factor)
- CCDC57 (coiled-coil domain containing 57)
- CD300C (CD300c molecule)
- CD53 (CD53 molecule)
- CDK2 (cyclin dependent kinase 2)
- CGA (glycoprotein hormones, alpha polypeptide)
- CHRNE (cholinergic receptor nicotinic epsilon subunit)
- CIC (capicua transcriptional repressor)
- CLCA1 (chloride channel accessory 1)
- CNN1 (calponin 1)
- CORO7 (coronin 7)
- CST4 (cystatin S)
- CTRC (chymotrypsin C)
- CWH43 (cell wall biogenesis 43 C-terminal homolog)
- DLG4 (discs large MAGUK scaffold protein 4)
- EFNA3 (ephrin A3)
- EXOSC1 (exosome component 1)
- FAT2 (FAT atypical cadherin 2)
- FBXW10B (F-box and WD repeat domain containing 10B)
- FGFR3 (fibroblast growth factor receptor 3)
- FOXG1 (forkhead box G1)
- FXYD2 (FXYD domain containing ion transport regulator 2)
- GAST (gastrin)
- GNPTAB (N-acetylglucosamine-1-phosphate transferase subunits alpha and beta)
- GPR15 (G protein-coupled receptor 15)
- GRM7 (glutamate metabotropic receptor 7)
- HAND1 (heart and neural crest derivatives expressed 1)
- HNF4A (hepatocyte nuclear factor 4 alpha)
- HR (HR lysine demethylase and nuclear receptor corepressor)
- HRG (histidine rich glycoprotein)
- HTR1E (5-hydroxytryptamine receptor 1E)
- HTR5A (5-hydroxytryptamine receptor 5A)
- JUND (JunD proto-oncogene, AP-1 transcription factor subunit)
- KCNJ2 (potassium inwardly rectifying channel subfamily J member 2)
- LAG3 (lymphocyte activating 3)
- LCK (LCK proto-oncogene, Src family tyrosine kinase)
- LIME1 (Lck interacting transmembrane adaptor 1)
- LRCH1 (leucine rich repeats and calponin homology domain containing 1)
- LRCH4 (leucine rich repeats and calponin homology domain containing 4)
- LRRC17 (leucine rich repeat containing 17)
- MAPK8IP3 (mitogen-activated protein kinase 8 interacting protein 3)
- MC2R (melanocortin 2 receptor)
- MMP24 (matrix metallopeptidase 24)
- MTSS2 (MTSS I-BAR domain containing 2)
- MUC3B (mucin 3B, cell surface associated)
- MYL10 (myosin light chain 10)
- NCAM2 (neural cell adhesion molecule 2)
- NTN3 (netrin 3)
- ONECUT1 (one cut homeobox 1)
- PCBP3 (poly(rC) binding protein 3)
- PCDHB3 (protocadherin beta 3)
- PCDHGA1 (protocadherin gamma subfamily A, 1)
- PDE10A (phosphodiesterase 10A)
- PKD1L1-AS1 (PKD1L1 antisense RNA 1)
- PLK3 (polo like kinase 3)
- POU2F2 (POU class 2 homeobox 2)
- PPBP (pro-platelet basic protein)
- RAPGEF5 (Rap guanine nucleotide exchange factor 5)
- RDH5 (retinol dehydrogenase 5)
- RIMS1 (regulating synaptic membrane exocytosis 1)
- RPL35A (ribosomal protein L35a)
- RUNX1 (RUNX family transcription factor 1)
- S100A1 (S100 calcium binding protein A1)
- SAP30 (Sin3A associated protein 30)
- SERPINB13 (serpin family B member 13)
- SIGLEC1 (sialic acid binding Ig like lectin 1)
- SLC13A3 (solute carrier family 13 member 3)
- SLC17A7 (solute carrier family 17 member 7)
- SLC5A2 (solute carrier family 5 member 2)
- SLN (sarcolipin)
- SPTBN5 (spectrin beta, non-erythrocytic 5)
- SULT4A1 (sulfotransferase family 4A member 1)
- TAS2R10 (taste 2 receptor member 10)
- TBKBP1 (TBK1 binding protein 1)
- TFDP3 (transcription factor Dp family member 3)
- TIMM8A (translocase of inner mitochondrial membrane 8A)
- TPPP (tubulin polymerization promoting protein)
- TUBB1 (tubulin beta 1 class VI)
- UGT2B28 (UDP glucuronosyltransferase family 2 member B28)
- VAMP5 (vesicle associated membrane protein 5)
- WNT16 (Wnt family member 16)

Decreased expression (98):
- AKAP5 (A-kinase anchoring protein 5)
- ALKBH4 (alkB homolog 4, lysine demethylase)
- ANKH (ANKH inorganic pyrophosphate transport regulator)
- ARID3A (AT-rich interaction domain 3A)
- ATAD5 (ATPase family AAA domain containing 5)
- ATF7IP2 (activating transcription factor 7 interacting protein 2)
- ATP1A3 (ATPase Na+/K+ transporting subunit alpha 3)
- B3GNT4 (UDP-GlcNAc:betaGal beta-1,3-N-acetylglucosaminyltransferase 4)
- BMP4 (bone morphogenetic protein 4)
- CA11 (carbonic anhydrase 11 (inactive))
- CBL (Cbl proto-oncogene)
- CBS (cystathionine beta-synthase)
- CCDC186 (coiled-coil domain containing 186)
- CCNO (cyclin O)
- CD82 (CD82 molecule)
- CEMIP (cell migration inducing hyaluronidase 1)
- CLDN1 (claudin 1)
- CLSTN3 (calsyntenin 3)
- CPSF7 (cleavage and polyadenylation specific factor 7)
- CYTH3 (cytohesin 3)
- DBF4B (DBF4B-CDC7 kinase regulatory subunit)
- DPF1 (double PHD fingers 1)
- DUSP2 (dual specificity phosphatase 2)
- EGFL7 (EGF like domain multiple 7)
- EXD3 (exonuclease 3'-5' domain containing 3)
- EXOC6B (exocyst complex component 6B)
- FBXO31 (F-box protein 31)
- FKBP5 (FKBP prolyl isomerase 5)
- FLCN (folliculin)
- FMNL1 (formin like 1)
- GABRB2 (gamma-aminobutyric acid type A receptor subunit beta2)
- GNG3 (G protein subunit gamma 3)
- GPNMB (glycoprotein nmb)
- GPR21 (G protein-coupled receptor 21)
- GRB7 (growth factor receptor bound protein 7)
- GUSBP3 (GUSB pseudogene 3)
- H2AJ (H2A.J histone)
- HOXA4 (homeobox A4)
- HOXA7 (homeobox A7)
- IL20RA (interleukin 20 receptor subunit alpha)
- INO80D (INO80 complex subunit D)
- IREB2 (iron responsive element binding protein 2)
- ITK (IL2 inducible T cell kinase)
- KCNB1 (potassium voltage-gated channel subfamily B member 1)
- KCTD17 (potassium channel tetramerization domain containing 17)
- KIF13B (kinesin family member 13B)
- KLHL25 (kelch like family member 25)
- LGALS4 (galectin 4)
- LIFR (LIF receptor subunit alpha)
- LRRC2 (leucine rich repeat containing 2)
- LYRM9 (LYR motif containing 9)
- MAGEB2 (MAGE family member B2)
- MTNAP1 (mitochondrial nucleoid associated protein 1)
- MYLK (myosin light chain kinase)
- NEUROD1 (neuronal differentiation 1)
- NPFFR1 (neuropeptide FF receptor 1)
- NPY6RP (neuropeptide Y receptor Y6, pseudogene)
- NSUN6 (NOP2/Sun RNA methyltransferase 6)
- ODAD2 (outer dynein arm docking complex subunit 2)
- OLFML2A (olfactomedin like 2A)
- OXCT2 (3-oxoacid CoA-transferase 2)
- PAK1 (p21 (RAC1) activated kinase 1)
- PAQR5 (progestin and adipoQ receptor family member 5)
- PDK4 (pyruvate dehydrogenase kinase 4)
- PDPR (pyruvate dehydrogenase phosphatase regulatory subunit)
- PGLYRP4 (peptidoglycan recognition protein 4)
- PITPNM1 (phosphatidylinositol transfer protein membrane associated 1)
- PMCHL1 (pro-melanin concentrating hormone like 1 (pseudogene))
- PPP1R14D (protein phosphatase 1 regulatory inhibitor subunit 14D)
- PRF1 (perforin 1)
- PSORS1C1 (psoriasis susceptibility 1 candidate 1)
- PTGS2 (prostaglandin-endoperoxide synthase 2)
- RAB3D (RAB3D, member RAS oncogene family)
- RAB40AL (RAB40A like)
- REM1 (RRAD and GEM like GTPase 1)
- RFPL1S (RFPL1 antisense RNA 1)
- RNF125 (ring finger protein 125)
- ROBO3 (roundabout guidance receptor 3)
- SCGB2A2 (secretoglobin family 2A member 2)
- SLAMF7 (SLAM family member 7)
- SLC46A3 (solute carrier family 46 member 3)
- SLC68A1 (solute carrier family 68 member 1)
- SSTR4 (somatostatin receptor 4)
- SYCP2 (synaptonemal complex protein 2)
- TMEM74B (transmembrane protein 74B)
- TUBA3C (tubulin alpha 3c)
- USP32 (ubiquitin specific peptidase 32)
- VGF (VGF nerve growth factor inducible)
- XDH (xanthine dehydrogenase)
- XYLT2 (xylosyltransferase 2)
- ZBTB33 (zinc finger and BTB domain containing 33)
- ZFHX2 (zinc finger homeobox 2)
- ZKSCAN8 (zinc finger with KRAB and SCAN domains 8)
- ZNF205 (zinc finger protein 205)
- ZNF268 (zinc finger protein 268)
- ZNF428 (zinc finger protein 428)
- ZNF446 (zinc finger protein 446)
- ZNF747 (zinc finger protein 747)
